Set: Simvastatin-160 uM in DMSO-Rat-Primary rat hepatocytes-0.67d
Species: Rattus norvegicus
Database: Enrichr library DrugMatrix
Set type: genes differentially expressed in rat or human cells and tissues after a compound
Resource: https://ntp.niehs.nih.gov/drugmatrix/

Up-regulated or higher (297):
Grhpr, Adipor2, Dnajc3, Cisd3, Eif5, Sdf2l1, Apoa5, Azgp1, Suclg1, Cdc50a, Parp16, Asns, Snx3, Mthfd2, Eci3, Adora3, Coa5, RGD1564906, Dhrs7, Fads1, Akr1c14, Cd36, C1qbp, Ypel3, Selenbp1,
Pex11a, Mtor, Slc27a2, Cpt1a, Sars1, Osbpl9, Clu, Acat1, Use1, Rmnd5a, Pdk4, Ddx50, Marchf6, Ssna1, Orm1, Nlgn2, Cth, Mtarc1, Wbp2, Yars1, Fkbp11, Arpin, Npm1, C4bpa, Cp,
Dgat2, Acsl1, Esd, Isyna1, Gk, Rpl10, Tmbim6, Ei24, Dusp2, Cyp1a1, Mgmt, Hspe1, Arl1, Rpl23, Cryab, Rab11b, Hmgcs1, Acsl4, C9, Sec11a, Smox, Lman2l, Aig1, Tst, Tmt1a,
Tmed2, P4hb, Rps15, Mogs, Rnf10, Pck1, Ptpa, Cpt1b, Psmd2, Pmvk, Csad, Proc, A2m, Gtpbp2, Hadhb, Casp4, Hspa5, Lss, Slc6a13, Slc3a2, Retsat, Psat1, Secisbp2l, Acaa2, Mgst1,
Urah, Macrod1, Cyb5a, Fdft1, Idi1, Mrfap1, G0s2, Cyp2c6, Scp2, Bnip3l, Slc4a4, Higd2a, Srm, Creld2, Ppp1ca, Abcc2, Comtd1, Sorbs1, Tmem150a, Pdia4, Hadh, Ube2b, Ugt2b15, Akr7a3, Rab38,
Ccdc28a, Btg2, Sigmar1, Ctsl, Wdr45, Txnip, Sar1b, Ppm1a, Pold4, Hmga2, Pxmp4, Kcna2, Nupr1, Ehhadh, Tmem254, Rrp7a, Rpl6, Shfl, Mrps35, Gpnmb, Pgrmc2, Itga7, Ephx2, Nudt7, Rps11,
Acadvl, Cebpd, Mvk, Acp2, Gadd45a, Aldh3a2, Apoc1, Ugdh, Echs1, Pcsk6, Slc16a1, Herpud1, Rexo2, Sccpdh, Acly, Tmem50a, Sc5d, Stbd1, Rps6, Tmem134, Cisd1, Acaa1b, Pdk1, Adtrp, Vdac2,
Mvd, Ppcs, Hp, Npc2, Acadl, Atp5mc1, Hspa8, Atp5mc2, Acsl3, Pnp, Slc34a2, Canx, Xylb, Sec22b, Dhrs3, Ostf1, Cmbl, Hmgcr, Msmo1, Fcgrt, Ppa1, Cyp3a23-3a1, Rab17, Pah, Dhrs1,
Cyp51, Dnase2b, Pck2, Cpt2, Lias, Cdipt, Taldo1, Pnpla2, Abcb11, Serp1, Cuta, Ifrd1, Dhdds, Tgm2, Crot, Chac1, Glul, Aox1, HSD3B, RGD1565157, Vnn1, Pigr, Ldha, Fbxo9, Tpt1,
Chkb, Slc25a20, Pgap6, Hacl1, Ephx1, Ctsf, Alas1, Fgb, Stradb, Rtl8a, Cidea, Ftcd, Fabp1, Timm8a1, Tmem147, Mlycd, Cavin3, Rpl39, Adh1c, Adi1, Pgk1, Abcd3, Hbs1l, Lrp1, Acadm,
Gsta2, Fabp7, Acox1, Nsdhl, Manf, Slco2b1, C10h17orf58, Oplah, Slc48a1, Baat, Ahcy, Syvn1, Crat, Tm4sf4, Ppp2ca, Olig1, Reep6, Cyp2c22, Acss2, Pnrc2, Decr1, Ybx3, H1f0, Tsku, Lyplal1,
Mat1a, Tmem205, Napa, Clpx, Etfb, Aldoc, Pecr, Ubqln1, Slc22a18, Gstm1, Gsta3, Gars1, Tat, Lactb2, LOC120102456, Eif4ebp1, Tprg1l, Btbd2, Slc38a4, Apoe, Enc1, Akr1d1

Down-regulated or lower (303):
Abhd2, Abi1, Acta1, Acta2, Adm, Adora2b, Agrn, Akr1a1, Alb, Ang, Anp32a, Anxa5, Aopep, Apcs, Apoa1, Apoa2, Arf4, Arhgap8, Arl6ip5, Atosb, Atp1b1, Atp5mc3, Atp5pb, Avpr1a, Babam2,
Bag2, Bmp1, Bzw1, Ca3, Calm2, Casp7, Ccdc86, Ccl2, Ccn2, Cd276, Cd63, Cdc42, Cdh1, Cdh17, Cdr2, Cdv3l1, Cfl1, Cib1, Cipc, Cks2, Cnih4, Cnn2, Cnp, Comt, Copb2,
Cops6, Copz1, Cr1l, Crym, Csrp1, Cstb, Cul3, Cxcl1, Cxcl10, Cxcl11, Cxcl16, Cxcl9, Cycs, Dclre1a, Ddx24, Dennd5a, Diaph1, Dio3, Dnpep, Dohh, Dot1l, Dsp, Dstn, Dusp3, Dync1i2,
Dync1li2, Dynll1, Eif3h, Eif4a1, Eif4e, Eif4g2, Enpep, Etf1, F10, Fat1, Fbl, Fbxo7, Fhl2, Flna, Frk, Fth1, Gadd45gip1, Gbe1, Gc, Gclc, Gem, Glod5, Golga7, Gpat4, Gpx3,
Gspt1, Gtf2b, Havcr1, Hdhd5, Hip1r, Hmgn1, Hnrnpk, Hnrnpm, Hprt1, Hrg, Hsd17b6, Hspb8, Id3, Ilk, Ints13, Irf1, Irf7, Itgav, Itih3, Kdelr1, Khk, Klf6, Kmt5a, Kpna3, Lamp2,
Ldhal1, Litaf, LOC100910973, LOC685548, Lsr, Lurap1l, Macir, Manba, Map3k12, Mdh2, Memo1, Mfge8, Mgat1, Mgat4b, Mpc1, Mrpl16, Mrpl45, Msrb1, Mtarc2, Myadm, Myh9, Nap1l4, Ndufb7, Cbfb, Nifk,
Ninj1, Nit1, Nme2, Nr0b2, Nrep, Oser1, Palm2akap2, Papola, Park7, Pawr, Pcbp1, Pdlim1, Pdlim5, Pfdn1, Pgam1, Pkdcc, Plat, Plbd2, Plk2, Plpp2, Pnrc1, Pon1, Popdc2, Ppfibp1, Prdx1,
Prps1, Prr13, Prxl2c, Psma2, Psma4, Psma5, Psma6, Psmb10, Psmb3, Psmb7, Psmb9, Psmc1, Psmc2, Psmd12, Psmd5, Psme2, Psme4, Ptgr1, Ptpn11, Pts, Pttg1ip, Puf60, Rab11a, Rab11fip5, Rab21,
Rack1, Raly, Ran, Rarres2, Rbbp7, Rbis, Rbm8a, Rbp1, Rela, Reln, RGD1309362, RGD1561181, Rhoc, Rnase4, Rnf128, Rpl10a, Rpl12, Rps17, Rps19, Rps20, Rps3a, Rps5, Rps8, Rpsa, Rsl1d1,
S100a10, S100a16, Sdcbp, Selenof, Selenop, Serpina3c, Serpinb9, Sh3bgr, Slc16a3, Slc25a3, Slc2a1, Slc31a2, Slc35f5, Sms, Snrpb, Snrpel1, Snw1, Sod1, Sod2, Son, Sorbs2, Sox4, Spp2, Sptbn1, Sqor,
Srrm2, Stap2, Stat3, Stx6, Swi5, Tagln, Tagln2, Tbca, Tceal8, Tceal9, Tcp1, Tes, Tjp2, Tln1, Tmed9, Tmem183a, Tnfaip1, Tnfrsf12a, Top1, Tpd52l2, Tpm4, Trim28, Tsc22d2, Tspan3, Ttn,
Tuba1b, Tubb4b, Tubb5, Txn1, Uba2, Ube2j2, Ube2l6, Ube2z, Ubl3, Ugp2, UGT1A6, Uqcrh, Usp14, Usp18, Vdac3, Vps9d1, Vtn, Wdfy1, Wdr1, Wsb2, Xpo7, Yme1l1, Ythdf3, Ywhah, Zeb1,
Zfc3h1, Znrf1, Zwint
